Set: CPC006 HT29 24H-BRD-K90826279-20.0
Species: Homo sapiens
Database: Enrichr library LINCS L1000 Chem Pert
Set type: genes differentially expressed after treatment with a drug or compound
Resource: https://clue.io/

Up-regulated or higher (41):
- ICAM3 (intercellular adhesion molecule 3)
- AASS (aminoadipate-semialdehyde synthase)
- EPN2 (epsin 2)
- MELK (maternal embryonic leucine zipper kinase)
- NPRL3 (NPR3 like, GATOR1 complex subunit)
- POLD4 (DNA polymerase delta 4, accessory subunit)
- AGPAT2 (1-acylglycerol-3-phosphate O-acyltransferase 2)
- NR0B2 (nuclear receptor subfamily 0 group B member 2)
- ADD3 (adducin 3)
- IL17RC (interleukin 17 receptor C)
- IGHM (immunoglobulin heavy constant mu)
- GNG5 (G protein subunit gamma 5)
- NPM1 (nucleophosmin 1)
- NQO2 (N-ribosyldihydronicotinamide:quinone dehydrogenase 2)
- HSPH1 (heat shock protein family H (Hsp110) member 1)
- NR2E3 (nuclear receptor subfamily 2 group E member 3)
- PROS1 (protein S)
- MSX1 (msh homeobox 1)
- ADH5 (alcohol dehydrogenase 5 (class III), chi polypeptide)
- BAHCC1 (BAH domain and coiled-coil containing 1)
- CCR1 (C-C motif chemokine receptor 1)
- PHKA1 (phosphorylase kinase regulatory subunit alpha 1)
- DR1 (down-regulator of transcription 1)
- SMC1A (structural maintenance of chromosomes 1A)
- PVR (PVR cell adhesion molecule)
- ATP2C1 (ATPase secretory pathway Ca2+ transporting 1)
- CEP97 (centrosomal protein 97)
- LSM14A (LSM14A mRNA processing body assembly factor)
- ANK1 (ankyrin 1)
- ODR4 (odr-4 GPCR localization factor homolog)
- CEND1 (cell cycle exit and neuronal differentiation 1)
- C2CD2L (C2CD2 like)
- PAIP1 (poly(A) binding protein interacting protein 1)
- CDC45 (cell division cycle 45)
- POU3F2 (POU class 3 homeobox 2)
- PTK2B (protein tyrosine kinase 2 beta)
- MARS1 (methionyl-tRNA synthetase 1)
- NR0B1 (nuclear receptor subfamily 0 group B member 1)
- P4HA2 (prolyl 4-hydroxylase subunit alpha 2)
- BRD3OS (BRD3 opposite strand)
- HUS1 (HUS1 checkpoint clamp component)

Down-regulated or lower (25):
- CMA1 (chymase 1)
- ADAMTS7 (ADAM metallopeptidase with thrombospondin type 1 motif 7)
- ARHGAP25 (Rho GTPase activating protein 25)
- BBS7 (Bardet-Biedl syndrome 7)
- YRDC (yrdC N6-threonylcarbamoyltransferase domain containing)
- BCKDHB (branched chain keto acid dehydrogenase E1 subunit beta)
- TMT1A (thiol methyltransferase 1A)
- KYAT3 (kynurenine aminotransferase 3)
- CCL18 (C-C motif chemokine ligand 18)
- RREB1 (ras responsive element binding protein 1)
- LAMB4 (laminin subunit beta 4)
- ILK (integrin linked kinase)
- DIPK2B (divergent protein kinase domain 2B)
- CHD7 (chromodomain helicase DNA binding protein 7)
- ZNF821 (zinc finger protein 821)
- AURKA (aurora kinase A)
- CCND3 (cyclin D3)
- IKBKB (inhibitor of nuclear factor kappa B kinase subunit beta)
- OPRM1 (opioid receptor mu 1)
- DCAF6 (DDB1 and CUL4 associated factor 6)
- ARHGEF2 (Rho/Rac guanine nucleotide exchange factor 2)
- SLC26A1 (solute carrier family 26 member 1)
- ATXN7L1 (ataxin 7 like 1)
- ALDH7A1 (aldehyde dehydrogenase 7 family member A1)
- ATRX (ATRX chromatin remodeler)
